# CRCGN014_HEPG2_3H:G22

Organism: Homo sapiens
Source: Harmonizome dataset Carcinogenome Chemical Perturbation Carcinogenicity Signatures
Set type: small molecule perturbation
Association: gene-small molecule perturbation associations by differential expression of gene following small molecule perturbation
Measurement: gene expression by L1000 assay

edaravone 40.2 um perturbation at 3 h in HEPG2 (Carcinogenome)

Increased expression (32):
- MAP7 (microtubule associated protein 7)
- CYCS (cytochrome c, somatic)
- E2F2 (E2F transcription factor 2)
- NUDT9 (nudix hydrolase 9)
- SKIC8 (SKI8 subunit of superkiller complex)
- ABCC5 (ATP binding cassette subfamily C member 5)
- BZW2 (basic leucine zipper and W2 domains 2)
- RPL39L (ribosomal protein L39 like)
- PFKL (phosphofructokinase, liver type)
- GSK3B (glycogen synthase kinase 3 beta)
- PPARG (peroxisome proliferator activated receptor gamma)
- CCNA1 (cyclin A1)
- MEST (mesoderm specific transcript)
- GSTZ1 (glutathione S-transferase zeta 1)
- RAP1GAP (RAP1 GTPase activating protein)
- SLC25A46 (solute carrier family 25 member 46)
- KIF20A (kinesin family member 20A)
- IKBKE (inhibitor of nuclear factor kappa B kinase subunit epsilon)
- DIPK1A (divergent protein kinase domain 1A)
- RRAGA (Ras related GTP binding A)
- SF3B4 (splicing factor 3b subunit 4)
- CAMTA1 (calmodulin binding transcription activator 1)
- CCDC86 (coiled-coil domain containing 86)
- TRMT2A (tRNA methyltransferase 2A)
- DHRS4 (dehydrogenase/reductase 4)
- FOCAD (focadhesin)
- MCM5 (minichromosome maintenance complex component 5)
- DNM2 (dynamin 2)
- KDM5A (lysine demethylase 5A)
- CA9 (carbonic anhydrase 9)
- BCAS3 (BCAS3 microtubule associated cell migration factor)
- CLN6 (CLN6 transmembrane ER protein)

Decreased expression (28):
- LDHD (lactate dehydrogenase D)
- ZNF586 (zinc finger protein 586)
- C2CD5 (C2 calcium dependent domain containing 5)
- SLC35F2 (solute carrier family 35 member F2)
- THAP11 (THAP domain containing 11)
- CCNH (cyclin H)
- DNM1L (dynamin 1L)
- RHEB (Ras homolog, mTORC1 binding)
- TXNDC9 (thioredoxin domain containing 9)
- GNAS (GNAS complex locus)
- TOMM34 (translocase of outer mitochondrial membrane 34)
- MAP4K4 (mitogen-activated protein kinase kinase kinase kinase 4)
- DERA (deoxyribose-phosphate aldolase)
- SLC7A5 (solute carrier family 7 member 5)
- FDFT1 (farnesyl-diphosphate farnesyltransferase 1)
- MAPK13 (mitogen-activated protein kinase 13)
- WASHC4 (WASH complex subunit 4)
- DNAJA3 (DnaJ heat shock protein family (Hsp40) member A3)
- MRPL49 (mitochondrial ribosomal protein L49)
- PUS7 (pseudouridine synthase 7)
- IARS2 (isoleucyl-tRNA synthetase 2, mitochondrial)
- SCUBE2 (signal peptide, CUB domain and EGF like domain containing 2)
- TMEM33 (transmembrane protein 33)
- CAB39 (calcium binding protein 39)
- STAU1 (staufen double-stranded RNA binding protein 1)
- ASAP1 (ArfGAP with SH3 domain, ankyrin repeat and PH domain 1)
- FGD1 (FYVE, RhoGEF and PH domain containing 1)
- TSPAN4 (tetraspanin 4)
